# Genes Up-Regulated In CAG Length-Dependent Genes In 2 Mon Mouse Cortex PMID26900923

Organism: Homo sapiens
Source: Enrichr library HDSigDB Human 2021
Set type: gene signatures collected for Huntington's disease research
Resource: https://www.hdinhd.org/

Genes (11):
ALB, APOB, CES3, CYP1A1, CYP1A2, FGG, GC, GRK4, SERPINA1, SULT2A1, TAT

Study: PMID:26900923
